PRKAA1 knockdown 96h A375
Homo sapiens, Enrichr library L1000 Kinase and GPCR Perturbations

Set type: genes differentially expressed after knockdown, knockout, mutation or overexpression of the named gene
Resource: https://clue.io/

Up-regulated or higher (300):
ABL1, ACOT11, ACVR1B, ADCY9, ADGRE2, ADRA2C, AFDN, AGFG2, ALPK1, ANKRD53, APC2, ARAF, ARHGEF4, ARL4D, ARSD, ASIP, ATF5, ATOSB, ATP5MC2, ATP9A, ATXN3, B3GALT1, BAZ2A, BBS9, BEAN1,
BEST1, BIRC7, BSDC1, C2CD2, C3orf36, C5AR2, CALCOCO1, CARD10, CARD14, CBX8, CCDC30, CCDC82, CDADC1, CDK13, CEP164, CFAP410, CFAP44, CHRNE, CIRSR, CLCN7, CLN8, CLSPN, COQ8B, CPLANE2, CRX,
CYBB, CYP2W1, DCAKD, DDO, DDR1-DT, DGCR6L, DGKB, DIAPH2-AS1, DMP1, DOCK6, DOP1A, DRD1, EBLN2, EDA, EFCAB6, ELOB, EPCIP, ETV3, FABP2, FAM169A, FAM193B, FBXW4P1, FCGR1A, FCN2, FETUB,
FEZF2, FLJ11710, FUT3, GAB1, GABARAPL3, GLP1R, GLP2R, GNL1, GOLGA8G, GOLGB1, GON4L, GOSR1, GPR143, GPR183, GPR21, GPR25, GPR45, GPR68, GPR75, GPR85, GRIK3, GRN, GRTP1, GTPBP10, GUCY1A2,
H2AC15, H2BC15, H2BC21, H4C7, HCFC1, HCG4, HCN2, HEATR6, HECW1, HESX1, HEXA-AS1, HEXB, HNF4G, HOXB8, HS3ST3B1, HTR7, HUNK, HYDIN, IDUA, IFNA6, IFT140, IFT38, IFT74, IGSF9B, IL23A,
IL36R, ILRUN, INE1, INHBA, INTS1, INTS3, IQCH, ITGA2, KCND3, KCNH6, KCNQ2, KEAP1, KIAA1614, KIR3DS1, KLF17P1, KLHL28, KRT3, KXD1, LAMA3, LCOR, LGI2, LINC03124, LMF1, LOC100130354, LOC100130741,
LOC100288594, LOC100294145, LOC729164, LOC92249, LRPAP1, MAGEB3, MAGIX, MAP1LC3B, MAPK4, MAPK8IP3, MAU2, MBL1P, MEGF6, MFAP3L, MPPED1, MTSS2, MUC3B, MX1, MYH14, NACA4P, NAGLU, NBR2, NEU2, NEUROG3, NISCH,
NPY4R, NR2E3, NR5A1, OCLM, OR10H1, OR2F1, OR2H2, P4HTM, PAK6, PAX1, PBXIP1, PCDH11X, PDCD6, PDE4C, PDZD7, PGK1, PGPEP1, PHAF1, PHF3, PLA2G6, PLA2R1, PLAAT2, PLSCR2, POF1B, POFUT2,
PPBPP2, PRND, PRX, PSAT1, PSEN1, PSORS1C1, PURG, RAB27B, RAB40A, RAB9BP1, RALGDS, REX1BD, RGS14, RGS3, RNF122, RNLS, RPS28, RRS1, SBSPON, SCRN3, SEC14L4, SHCBP1L, SIKE1, SIRT5, SLC12A4,
SLC22A17, SLC2A4, SLC38A7, SLC68A1, SLC6A11, SLC9A1, SMAD6, SP3P, SPAG8, SPAM1, SPATA31C2, STAM2, STK38, SUGP2, SUPT7L, TAF1, TAF6L, TAS2R14, TAS2R16, TAS2R9, TBC1D30, TBX1, TBX2, TCTN1, TDRD12,
TECPR2, TEK, THPO, TJP3, TMSB4Y, TNFRSF4, TNK2, TP53AIP1, TP53I11, TPP1, TRAF6, TRAPPC6A, TRAV8-3, TRBV10-2, TRD, TRIM10, TRIM29, TRMT61A, TRPA1, TSC2, TSGA10, TSKS, TSR3, TTC38, TTPA,
UBAP2L, UBQLN4, UBXN1, UNC13A, WDTC1, WRNIP1, XIAP, ZBTB3, ZBTB32, ZBTB44, ZC2HC1C, ZFPL1, ZFYVE26, ZNF205-AS1, ZNF268, ZNF287, ZNF350, ZNF358, ZNF44, ZNF460, ZNF484, ZNF510, ZNF613, ZNF701, ZNF814

Down-regulated or lower (300):
L1CAM, DELEC1, SENP5, RFC1, RAC3, RASGRF1, SRP72, KIR3DX1, TM9SF4, DNAJC11, DDX23, PPARD, CNTRL, RPS6, CFAP74, POP1, RAB26, MLYCD, NUP205, OR10J1, ABRAXAS2, POMT1, HBS1L, DNAJC13, IKBKB,
CHRNB3, METAP1, FAM66D, ADH7, ADAM10, SDAD1, RPS3A, ZNF428, CAPN10, RPL19, RBBP4, FOXB1, PYCR3, TAF4, SLC5A7, OTOR, SH3TC2, AKAP8L, FOSL1, CRHR2, STK24, KIF15, NIPSNAP1, CDC25C, ADRA1B,
KRT35, KDM1A, PFKFB4, NEUROG1, KIF1A, TBC1D8, ABCB8, STMN3, NDUFB3, RPL32, NPPB, ZBTB48, TMPO, LOC100507164, HECA, RPSA, SIRPB1, RBBP9, CAPZB, CFL1, CDC25A, PAICS, RPL27, CENPA, RPS10,
POM121L2, NPAS1, DOLPP1, PCIF1, PWP1, ASXL1, NEUROD6, RPS14, GUCY2F, KLF4, FLJ13224, HRC, DRD4, CSE1L, DARS2, NOP16, NOC2L, LFNG, MAP7D3, PPP1R37, GTSE1, SLC66A3, GGA2, WDR12, EIF4EBP1,
HJURP, GLRX3, TCF12, PPIAL4A, OR10H2, ATP6V0A2, ABI2, CENPO, PFN1, PUM3, RPL9, OR5I1, TTC4, WNT16, REG1CP, BRAF, ULBP2, UCK2, NUP88, UCHL5, NUP85, TTC1, CCDC33, SDHC, CHAT,
ITCH, RPL22, MTHFR, NEUROD4, POLE, ADH5, PITPNB, GPN3, VDAC1, MTA2, CHRNA6, RPL41, THOC5, FANCA, HAPLN2, CABP1, MARCHF5, ZCCHC4, GNAT3, PRR7, TUBGCP4, VAPB, RCVRN, TNFRSF1A, ADPGK,
RUSF1, NUDT21, KMT5A, TADA3, PRORP, KRTAP5-9, MRPS7, CDC123, BAIAP3, ADRB1, ORAI2, CLASP1, ATP2B3, NOL9, AGFG1, PRKAA2, CABIN1, SLC5A4, NDUFA9, CASR, PAX9, YKT6, CRYGC, MCM10, GID8,
POU3F3, GNG13, ARR3, RIMS2, NCAPH2, BUB1, PTPN11, IFNA10, PTPRJ, FOXC2, DDX1, KCNA4, MRPL12, CLTB, RAB1A, TMEM151B, CDX4, TOMM22, SNX17, MLL4, GAD2, EWSR1, RPS24, SEMA4F, PKMYT1,
BTN2A3P, RPL39, DCAF15, TXN2, SMAP1, GEMIN2, CACNA1S, ITPK1, PYGO1, KCNC2, CALM2, PDS5A, MTNR1B, DOK3, AANAT, DHTKD1, YME1L1, RNF31, INCENP, ADAM17, EEF1G, LRRC37BP1, ATAD5, GLMN, HIVEP1,
TPMT, H3C3, FOXL1, GPT, MCPH1, NFIL3, CHAF1B, GPR50, N4BP2L2-IT2, SMG7-AS1, PRDM5, ACADL, UBE4B, RFC3, SPDL1, PAK2, UBA6, MXD3, KRT38, NRF1, EMP2, GPATCH4, HMGB1, LY6G5C, RPS18,
MOSPD2, NECTIN1, LOC100129250, EDEM1, OPRL1, GNAS, CACNB1, COTL1, GGA3, RPS20, POMC, ACAT1, RAD51, LBX1, CGGBP1, ANAPC1, FBXW11, TAL1, OR2S2, FLJ20712, LOC100129648, GTF2A2, WDR55, PREB, PRSS2,
CDKL5, PSMD5, TYW2, CCT8, ASMT, ADAMTS8, AURKA, NDUFS1, RPL30, CDK1, DPH2, WDR76, GLE1, KCNC4, MED31, GRM1, OR10C1, KRT37, PVR, CDKN2D, ITSN2, PPP6R3, ABHD8, RPL7A, CCNF
